Organism: Homo sapiens
Source: Enrichr library LINCS L1000 Chem Pert
Set type: genes differentially expressed after treatment with a drug or compound
Resource: https://clue.io/

Up-regulated or higher (92):
- PYY (peptide YY)
- CCKAR (cholecystokinin A receptor)
- CASP1 (caspase 1)
- DCUN1D4 (defective in cullin neddylation 1 domain containing 4)
- ASCL1 (achaete-scute family bHLH transcription factor 1)
- HOXB8 (homeobox B8)
- ENDOU (endonuclease, poly(U) specific)
- GNA11 (G protein subunit alpha 11)
- NABP1 (nucleic acid binding protein 1)
- CAV1 (caveolin 1)
- NR3C1 (nuclear receptor subfamily 3 group C member 1)
- RAP1GAP (RAP1 GTPase activating protein)
- GTF2H2B (general transcription factor IIH subunit 2B (pseudogene))
- ATP2A3 (ATPase sarcoplasmic/endoplasmic reticulum Ca2+ transporting 3)
- XBP1 (X-box binding protein 1)
- EPS8L2 (EPS8 signaling adaptor L2)
- ITCH (itchy E3 ubiquitin protein ligase)
- CACNG4 (calcium voltage-gated channel auxiliary subunit gamma 4)
- NR0B1 (nuclear receptor subfamily 0 group B member 1)
- IFNA2 (interferon alpha 2)
- HADHA (hydroxyacyl-CoA dehydrogenase trifunctional multienzyme complex subunit alpha)
- PRDM2 (PR/SET domain 2)
- ATP2B2 (ATPase plasma membrane Ca2+ transporting 2)
- GLO1 (glyoxalase I)
- ZXDB (zinc finger X-linked duplicated B)
- KIF20A (kinesin family member 20A)
- ATP5MJ (ATP synthase membrane subunit j)
- PDE4DIP (phosphodiesterase 4D interacting protein)
- ZXDC (ZXD family zinc finger C)
- TAF1D (TATA-box binding protein associated factor, RNA polymerase I subunit D)
- PRDM4 (PR/SET domain 4)
- CNDP2 (carnosine dipeptidase 2)
- ASPH (aspartate beta-hydroxylase)
- ENPP1 (ectonucleotide pyrophosphatase/phosphodiesterase 1)
- PTPA (protein phosphatase 2 phosphatase activator)
- ACTB (actin beta)
- ATP2B4 (ATPase plasma membrane Ca2+ transporting 4)
- ABCA5 (ATP binding cassette subfamily A member 5)
- CMPK1 (cytidine/uridine monophosphate kinase 1)
- EIF4E2 (eukaryotic translation initiation factor 4E family member 2)
- NUDT7 (nudix hydrolase 7)
- C6orf62 (chromosome 6 open reading frame 62)
- TBC1D1 (TBC1 domain family member 1)
- PPP2R5B (protein phosphatase 2 regulatory subunit B'beta)
- TAF4B (TATA-box binding protein associated factor 4b)
- APMAP (adipocyte plasma membrane associated protein)
- FGF5 (fibroblast growth factor 5)
- KCND3 (potassium voltage-gated channel subfamily D member 3)
- STUM (stum, mechanosensory transduction mediator homolog)
- PREPL (prolyl endopeptidase like)
- NOP14-AS1 (NOP14 antisense RNA 1)
- NPR2 (natriuretic peptide receptor 2)
- ABCA6 (ATP binding cassette subfamily A member 6)
- CASQ2 (calsequestrin 2)
- AKR1C3 (aldo-keto reductase family 1 member C3)
- MAP2K2 (mitogen-activated protein kinase kinase 2)
- CRBN (cereblon)
- SKIC2 (SKI2 subunit of superkiller complex)
- EPS8L1 (EPS8 signaling adaptor L1)
- TBC1D9 (TBC1 domain family member 9)
- JPT2 (Jupiter microtubule associated homolog 2)
- FKBP4 (FKBP prolyl isomerase 4)
- NUP188 (nucleoporin 188)
- KBTBD11 (kelch repeat and BTB domain containing 11)
- PLXNC1 (plexin C1)
- AGO2 (argonaute RISC catalytic component 2)
- LHCGR (luteinizing hormone/choriogonadotropin receptor)
- CRB1 (crumbs cell polarity complex component 1)
- B4GALT4 (beta-1,4-galactosyltransferase 4)
- SYK (spleen associated tyrosine kinase)
- HADHB (hydroxyacyl-CoA dehydrogenase trifunctional multienzyme complex subunit beta)
- CDC14B (cell division cycle 14B)
- PAX4 (paired box 4)
- C1QA (complement C1q A chain)
- CUL4B (cullin 4B)
- DYNC1LI2 (dynein cytoplasmic 1 light intermediate chain 2)
- COPS7B (COP9 signalosome subunit 7B)
- HNF4A (hepatocyte nuclear factor 4 alpha)
- KIR3DL1 (killer cell immunoglobulin like receptor, three Ig domains and long cytoplasmic tail 1)
- WSB1 (WD repeat and SOCS box containing 1)
- PKIG (cAMP-dependent protein kinase inhibitor gamma)
- HLA-DMA (major histocompatibility complex, class II, DM alpha)
- NR0B2 (nuclear receptor subfamily 0 group B member 2)
- CMAS (cytidine monophosphate N-acetylneuraminic acid synthetase)
- OGT (O-linked N-acetylglucosamine (GlcNAc) transferase)
- CTAGE11P (CTAGE family member 11, pseudogene)
- CHRNA3 (cholinergic receptor nicotinic alpha 3 subunit)
- LINC00472 (long independently transcribed non-coding RNA 472)
- RFNG (RFNG O-fucosylpeptide 3-beta-N-acetylglucosaminyltransferase)
- CAPG (capping actin protein, gelsolin like)
- CACNG5 (calcium voltage-gated channel auxiliary subunit gamma 5)
- PGRMC1 (progesterone receptor membrane component 1)

Down-regulated or lower (185):
ABHD2 ACOT13 ACRV1 ACSBG1 ADCY9 ADGRA2 ADK ADSL AGXT AHI1 AK2 ALPK3 AMBN ANKRD2 ANKRD27 ANO10 APAF1 APBA1 APOBEC3A ARAP3 ARHGAP26 ARMC8 ASB1 ASB8 ASMT
ASTN1 ATP5MJ ATP5PD ATP6V0A1 ATP6V1D ATP9A ATXN7L1 BABAM2 BACH1 BAD BAX BICD2 BIN3 BMP10 BSDC1 BTN3A1 C1orf35 CAD CAMK2B CAMSAP2 CAPNS1 CCDC28A CCL17 CD47 CD68
CD7 CD84 CD86 CDC16 CDC45 CDH18 CDK6 CENPQ CEP104 CKS2 CLDN15 CLN5 CLPP COG7 COL4A1 COL4A3 COL4A6 COL5A1 CPN2 CTSE CYP1A2 CYP51A1 DCAKD DDX47 DENR
DHX16 DLX4 DNAH3 DNAJC8 DTNA DTX3 DYNLL1 EBNA1BP2 EFCAB11 EGFR EIF1AX EIF2B5 ELAVL1 ELMO1 EPAS1 EPOR F9 FBXW4P1 FER FERMT2 FRAT1 FRAT2 FST FUBP1 FXYD3
GABPB1-IT1 GABRG2 GALR3 GARNL3 GARRE1 GBE1 GK GML GNB3 GOLM1 GPATCH3 GPX7 GRM4 GUCA2B GUSB GUSBP11 H2AC8 HAMP HAO1 HELZ HGF HIVEP2 HLA-C HNRNPC HPCA
HROB HSPH1 IDH2 IGHM IL1B IL22RA1 INE1 INTS3 ITFG1 ITGB5 ITIH4 KCND3 KCNK15 KHDRBS1 LAGE3 LBP LOC100170939 LYRM1 MAP2K2 MEIS3P1 METTL4 MSH6 MTMR7 MYL9 MYLK
NBR1 NCR3 NOC2L NR1H2 NRAS NT5DC2 NUCB2 OXCT1 OXLD1 OXSM PAPPA PCM1 PKLR POLD4 PPP1R17 PRR5 RABEPK RPAP1 RPN1 RRN3 SACK1E SLC14A2 SNHG20 TBC1D31 TCF20
TFDP1 TIAM1 TRAM2 TRIB1 UBE2A VIPAS39 VPS28 WASHC4 ZMIZ1 ZNF586

Gene list: CPC006 VCAP 6H-bx-795-10.0
